Set: BRD-K04513994
Species: Homo sapiens
Database: Harmonizome dataset LINCS L1000 CMAP Chemical Perturbation Consensus Signatures
Set type: small molecule perturbation
Association: gene-small molecule associations by differential expression of gene following small molecule perturbation
Measurement: gene expression by L1000 assay

Increased expression (326):
MYO15A, MEST, NDRG4, DOHH, TBCB, BRMS1, TOP6BL, MUC6, BORCS6, SCARB1, MDFI, B4GAT1, FSHB, MT1E, ACAD10, PPP2R1A, ARHGEF1, DDAH2, LGALS4, CLSTN3, TGM1, CORO1B, ABLIM3, IL36RN, CERS6,
GLI3, RAB3A, HSPBP1, SLC8A2, IFITM3, BBC3, DAPK3, LIG1, POLR2E, SIX5, GET1, RAC3, FDXR, COLGALT1, ARMC6, PVR, SFRP5, HIF3A, NADSYN1, HRAS, TMED9, GH2, PARL, RANGAP1, MLXIPL,
LPP, ISOC2, NKAIN1, LMBR1L, LSR, GPX1, CYP2C18, CAMTA1, EFNB1, SDK2, SLC7A10, FXYD2, PCDH1, CYTH4, SERPINB9, MAPK3, SPRR2B, COG4, MT1HL1, GNAO1, CSH1, MAPK11, ARHGEF4, PIN1, EFNA3,
ERAL1, CBLC, NT5C, IGFALS, PROCR, CLIP2, FADS3, PPIP5K1, ATP6V0E2, CERS4, TOLLIP, SULT4A1, GH1, VPS8, CAPN5, NEFM, ARHGAP35, SLC17A6, BEX1, CRCT1, MECR, RAB3B, EPO, EGLN2, JPT1,
CFDP1, FZR1, PPP6R2, ABCB8, NDUFS7, OGDHL, RABAC1, DOK2, NRXN1, TNNT1, POLD1, GIPC1, TRMT1, RBM42, SNCG, BCAS4, TSHB, RNPEPL1, FAM131A, ZNF787, UNC119, TOMM40, ATP1A3, IL36G, GFOD2,
PMVK, PLD2, MYL10, SLC22A17, AATF, EIF2B5, SNX10, SIRT2, KLF6, PSMD3, CHGA, SIRT6, ZNF821, SLC6A11, TMEM160, ADRA2B, MAP4K2, NDST1, ZFP36, ZDHHC24, SARS2, ETHE1, MGAT1, NDUFV1, PCYT2,
RAB4B, SLURP1, RNF122, KLK13, MAGEL2, PAFAH1B3, HIVEP3, VSNL1, CSK, NFKBIL1, UQCRC1, SYMPK, CALY, AMDHD2, SIRT7, PRAF2, SUSD4, B4GALT7, DHX34, STRN4, TAF10, IGF2BP2, KCNK10, CLPTM1, FAM32A,
MINDY1, AAMP, CDK10, SGTA, MT1H, CYP21A2, EPHA1, AAAS, RYBP, ZNF146, TPPP, APLP1, MVD, RPS6KA1, SLC12A9, EPHB3, EVPL, ABR, SH3BP2, SNRPA, PKN1, MMP14, FABP2, RPS6KA4, DDX49,
NOP14-AS1, ETFB, CIB2, P2RX4, HSD17B8, REM1, SCNN1D, MYBL2, PPP5C, MAPK8IP2, PKP3, PODXL2, SUGP1, YJU2, FGF21, ACADS, RND1, TUBB3, CEP70, ERCC2, PIEZO1, SAE1, SIT1, CACNB3, DMPK,
BCL7C, BSG, CNTNAP1, BAK1, AP2M1, HYAL2, SERPIND1, TBX19, CHODL, CHRD, TOR4A, PBXIP1, NAT9, ATAD3A, SCGN, FUT6, CCND1, MRPL12, DMAC2, PRL, HARS1, SV2A, KRT75, EPPK1, GPRIN2,
BORCS8, APOA1, CRNN, SST, PCDHA10, SNHG14, MAPRE2, CACTIN, ERI3, PNLIPRP1, RRP12, PWWP3A, ZFTRAF1, PCSK6, MT1G, CAMK1, AARSD1, CNPPD1, YWHAE, GDPD2, MYH7B, ITIH5, ATP5F1D, KLK15, UBE2M,
ELMO3, ERCC1, FLOT2, ILK, POMC, WDR46, CARTPT, TWF2, SRSF6, TNFSF9, VARS1, PLXNA2, PNMA3, MAP3K12, LMTK1, TES, TELO2, GMPPA, RASA3, MARCHF3, RNF126P1, CAND2, OGFR, RHOD, CYP3A5,
GFUS, UNC93B1, HOOK2, EIF4EBP1, ABHD4, PUS1, SLC25A11, LILRA3, SPTBN2, UBIAD1, AVPR1B, AKIP1, EEF2, WNT4, PHF7, DNM1, CYFIP2, SIGIRR, PPP6R3, NOTCH1, ARMC7, PLEKHO1, KLK8, DDX41, FBXL6,
TSSC4

Decreased expression (228):
SMG7, POLR2B, NOTCH2NLA, AUTS2, SMC2, SNX19, PSMD12, PRPF3, RFX7, DKK4, SLC12A1, ST7, MTM1, MLLT3, KPNA5, IFT74, SMARCA2, RCOR3, EOLA1, TCTN3, HS3ST3A1, KYNU, MED14, XIAP, PDGFC,
MTMR1, PPP4R2, KIF2A, SEC24B, GATA1, CDC73, EYA1, CDR1, MECP2, EED, METAP1, RBBP7, PIAS3, SPTA1, HERC3, STEEP1, GOLGA6A, ATP5ME, TCF4, MINPP1, EOLA2, RPL10L, PDE10A, ZNF471, TIAL1,
SOCS6, CENPC, GAD1, SMURF2, AREL1, PIP5K1B, RAB9A, RUNX2, ARHGAP26, GTF2H5, CYP24A1, GCNT2, PIR, KANK2, IQCH, REPS2, CREBZF, HMGXB4, NUP155, KDELR2, SLC16A4, PIK3R1, MRFAP1L1, ACSL6, ZNHIT6,
PIGG, CYP1B1, GCLM, CSN2, CDC14A, CTPS2, MELK, IDS, COLGALT2, ZNF516, POLI, GLRX2, KLF3-AS1, MERTK, PRKD3, RNF17, SLC13A3, SLC37A4, LARGE1, NOTCH2, PPM1B, TCIM, TSPAN3, NCAPD3, PPA2,
ACTL8, SLC15A2, HNRNPA3P1, NCF2, DENND4A, EBLN2, ATP7A, LY75, PEX1, RNF111, CCT6B, NABP1, TRIM33, TIMM17B, ZNF157, H2AZ1, ERMAP, PTPN4, ANKRD36, DIAPH3, SRPRA, ITGAV, BTC, MBD1, SLC35F5,
FBXO7, STAM2, STC1, TSKU, ZNF75D, AQR, BCAS3, RPL41, LIN7A, RBL2, FEZ2, CTBS, TRAK2, CCDC186, LRP5L, LGALS3, ZNF711, PUM2, ECHDC1, AKAP3, CCDC6, FGF20, KEAP1, AGR2, MVB12B,
TPSAB1, HERC4, ARPC5, PRPS2, APOOL, AIMP2, CLIC2, RABGAP1L, LMO7, SPA17, CASP6, NEK1, HLA-DMA, AGO2, DPM3, CLK4, MUC1, TMEM33, CDC14B, RBMX, TP53TG1, DYNLT1, VRK1, LSM3, NAA35,
RASSF9, CBFA2T2, CISD1, WAPL, SYNCRIP, IFT25, GPATCH2L, CCNT2, LTBP1, HAUS3, DDIT3, JAK2, SPTLC3, ZBTB33, KRIT1, PARP11, LDOC1, GPR75, CHML, MAD2L1, CABYR, MYO5C, LUZP4, DSE, AKAP5,
USP1, MAP4K3, TVP23B, SPTSSA, SRD5A3, NPY5R, TCP10L, REN, CAPN7, RERGL, GRIA3, ING2, OSBPL9, HMGB3, DKK1, MCM3AP, EEF1AKMT3, HGSNAT, ATP5MG, MAN2A2, CHMP2B, RPL34, SMAD9, ERMP1, E2F6,
VPS54, ATG14, PSMC2
